CPC014 MCF7 24H-hy-11006-10.0
Homo sapiens, Enrichr library LINCS L1000 Chem Pert

Set type: genes differentially expressed after treatment with a drug or compound
Resource: https://clue.io/

Up-regulated or higher (104):
- POU3F2 (POU class 3 homeobox 2)
- DZIP1 (DAZ interacting zinc finger protein 1)
- GOLGA2 (golgin A2)
- GHR (growth hormone receptor)
- PPP2R2D (protein phosphatase 2 regulatory subunit Bdelta)
- CAV2 (caveolin 2)
- CYP3A43 (cytochrome P450 family 3 subfamily A member 43)
- TANC2 (tetratricopeptide repeat, ankyrin repeat and coiled-coil containing 2)
- PNP (purine nucleoside phosphorylase)
- DCLK1 (doublecortin like kinase 1)
- ITPR1 (inositol 1,4,5-trisphosphate receptor type 1)
- GTF2F1 (general transcription factor IIF subunit 1)
- CRISP1 (cysteine rich secretory protein 1)
- C6orf120 (chromosome 6 open reading frame 120)
- CYSLTR2 (cysteinyl leukotriene receptor 2)
- CASKIN2 (CASK interacting protein 2)
- DST (dystonin)
- SDHAF3 (succinate dehydrogenase complex assembly factor 3)
- EDNRB (endothelin receptor type B)
- PACSIN3 (protein kinase C and casein kinase substrate in neurons 3)
- NOX4 (NADPH oxidase 4)
- ATP2B1 (ATPase plasma membrane Ca2+ transporting 1)
- FRS2 (fibroblast growth factor receptor substrate 2)
- RAD50 (RAD50 double strand break repair protein)
- E2F1 (E2F transcription factor 1)
- TRIM13 (tripartite motif containing 13)
- DDX23 (DEAD-box helicase 23)
- ETV2 (ETS variant transcription factor 2)
- ARHGAP22 (Rho GTPase activating protein 22)
- AGO1 (argonaute RISC component 1)
- COPZ2 (coat protein complex I subunit zeta 2)
- SPAG7 (sperm associated antigen 7)
- PPIA (peptidylprolyl isomerase A)
- GUCY1B1 (guanylate cyclase 1 soluble subunit beta 1)
- YBX3 (Y-box binding protein 3)
- ZNF83 (zinc finger protein 83)
- ACO2 (aconitase 2)
- SORBS3 (sorbin and SH3 domain containing 3)
- DCAF11 (DDB1 and CUL4 associated factor 11)
- ARHGAP19 (Rho GTPase activating protein 19)
- LMO4 (LIM domain only 4)
- CNOT8 (CCR4-NOT transcription complex subunit 8)
- TAF1A (TATA-box binding protein associated factor, RNA polymerase I subunit A)
- EDA (ectodysplasin A)
- AAK1 (AP2 associated kinase 1)
- ADH5 (alcohol dehydrogenase 5 (class III), chi polypeptide)
- CFH (complement factor H)
- AKR1C2 (aldo-keto reductase family 1 member C2)
- CALU (calumenin)
- ALMS1 (ALMS1 centrosome and basal body associated protein)
- GTF2H3 (general transcription factor IIH subunit 3)
- CEP104 (centrosomal protein 104)
- DNAH6 (dynein axonemal heavy chain 6)
- PPP2R5D (protein phosphatase 2 regulatory subunit B'delta)
- HDLBP (high density lipoprotein binding protein)
- DNMT3L (DNA methyltransferase 3 like)
- ZP2 (zona pellucida glycoprotein 2)
- BIRC2 (baculoviral IAP repeat containing 2)
- ZWINT (ZW10 interacting kinetochore protein)
- GUCY1B2 (guanylate cyclase 1 soluble subunit beta 2 (pseudogene))
- SMC1A (structural maintenance of chromosomes 1A)
- GNL3L (G protein nucleolar 3 like)
- TLCD3A (TLC domain containing 3A)
- CHRD (chordin)
- ZNF669 (zinc finger protein 669)
- VCAM1 (vascular cell adhesion molecule 1)
- ANK1 (ankyrin 1)
- CTTN (cortactin)
- CUL9 (cullin 9)
- L1CAM (L1 cell adhesion molecule)
- HSD17B12 (hydroxysteroid 17-beta dehydrogenase 12)
- ELP4 (elongator acetyltransferase complex subunit 4)
- APOC1 (apolipoprotein C1)
- ITGA8 (integrin subunit alpha 8)
- TCTA (T cell leukemia translocation altered)
- B9D2 (B9 domain containing 2)
- RPAIN (RPA interacting protein)
- IQGAP1 (IQ motif containing GTPase activating protein 1)
- AK2 (adenylate kinase 2)
- ITGAE (integrin subunit alpha E)
- AKR7A2 (aldo-keto reductase family 7 member A2)
- ARID5B (AT-rich interaction domain 5B)
- CNKSR1 (connector enhancer of kinase suppressor of Ras 1)
- CDC45 (cell division cycle 45)
- BBIP1 (BBSome interacting protein 1)
- ALDH4A1 (aldehyde dehydrogenase 4 family member A1)
- AMACR (alpha-methylacyl-CoA racemase)
- EGFR (epidermal growth factor receptor)
- CLN5 (CLN5 lysosomal BMP synthase)
- ERBIN (erbb2 interacting protein)
- COCH (cochlin)
- CYP2E1 (cytochrome P450 family 2 subfamily E member 1)
- CLASP2 (cytoplasmic linker associated protein 2)
- ARHGAP35 (Rho GTPase activating protein 35)
- ITGB5 (integrin subunit beta 5)
- HTRA2 (HtrA serine peptidase 2)
- ITGB6 (integrin subunit beta 6)
- PPFIBP2 (PPFIB scaffold protein 2)
- EI24 (EI24 autophagy associated transmembrane protein)
- ZNF821 (zinc finger protein 821)
- PTPRO (protein tyrosine phosphatase receptor type O)
- PCGF2 (polycomb group ring finger 2)
- EBP (EBP cholestenol delta-isomerase)
- PROS1 (protein S)

Down-regulated or lower (114):
ABHD2, ACTB, ADAM5, ADCY1, AGGF1, ALOX12, ALOX12B, AMD1, AMH, ANKHD1, ANKLE2, ANXA5, AP4S1, APAF1, APOOL, ARHGAP26, ARHGDIB, ARL1, ARMH3, ASTN1, ATP2B4, ATP5MJ, ATP6V1D, BCAR3, BCKDHB,
BCL6, C2CD2, CBX8, CCL5, CD47, CD6, CD84, CDC14A, CDH18, CDKL5, CENPA, CEP135, CES3, CETP, CHAT, CHST3, CIC, COA1, CYP2D6, CYP51A1, DAXX, DBN1, DCAKD, DDOST, DDR1,
DDX18, DDX28, DDX60, DEGS1, DHRS11, DNAJA2, DTNB, DUSP3, DYRK2, EIF2AK1, ELMO1, FOLH1, FRAT2, FXYD3, GABRG2, GABRR2, GAP43, GATA3, GFI1B, GK, GMIP, GNAS, GNPDA1, GPATCH3, GPC4,
GPR25, GPX7, GRK3, GRN, GTF2A1, GUCY1A2, H2BC5, HAMP, HNRNPC, HYOU1, IGFBP3, JMJD6, KCND3, KIFBP, LAGE3, LSR, MAPK13, MTCL1, MTNAP1, MYL9, NALF2, NUSAP1, OSBPL1A, OXCT1, PCLAF,
PDE4DIP, PODNL1, PTPRC, RAB31, RNMT, RPS6, STAT5B, TBC1D16, TCERG1, TFDP1, TIMM17B, TOX4, TRAM2, ZC2HC1C
